Organism: Homo sapiens
Source: Harmonizome dataset Tahoe Therapeutics Tahoe 100M Perturbation Atlas
Set type: drug perturbation
Association: gene-drug perturbation associations by differential expression of gene following drug perturbation
Measurement: gene expression by RNA-seq

Increased expression (100):
- AKAP12 (A-kinase anchoring protein 12)
- VIM (vimentin)
- FN1 (fibronectin 1)
- PITPNC1 (phosphatidylinositol transfer protein cytoplasmic 1)
- EGFR (epidermal growth factor receptor)
- SMAD3 (SMAD family member 3)
- AHNAK (AHNAK nucleoprotein)
- EFNA5 (ephrin A5)
- ADAMTS6 (ADAM metallopeptidase with thrombospondin type 1 motif 6)
- PSD3 (pleckstrin and Sec7 domain containing 3)
- PLCB1 (phospholipase C beta 1)
- FLNB (filamin B)
- AGAP1 (ArfGAP with GTPase domain, ankyrin repeat and PH domain 1)
- TANC2 (tetratricopeptide repeat, ankyrin repeat and coiled-coil containing 2)
- BRIP1 (BRCA1 interacting DNA helicase 1)
- DCBLD2 (discoidin, CUB and LCCL domain containing 2)
- MAGI2 (membrane associated guanylate kinase, WW and PDZ domain containing 2)
- TPT1 (tumor protein, translationally-controlled 1)
- HERC4 (HECT and RLD domain containing E3 ubiquitin protein ligase 4)
- LIMCH1 (LIM and calponin homology domains 1)
- NALF1 (NALCN channel auxiliary factor 1)
- SPTBN1 (spectrin beta, non-erythrocytic 1)
- MYOF (myoferlin)
- FZR1 (fizzy and cell division cycle 20 related 1)
- SMAD2 (SMAD family member 2)
- SEMA3A (semaphorin 3A)
- GPC6 (glypican 6)
- YWHAZ (tyrosine 3-monooxygenase/tryptophan 5-monooxygenase activation protein zeta)
- BMAL2 (basic helix-loop-helix ARNT like 2)
- TXNRD1 (thioredoxin reductase 1)
- BACE2 (beta-secretase 2)
- PTPRM (protein tyrosine phosphatase receptor type M)
- HIVEP2 (HIVEP zinc finger 2)
- ASPH (aspartate beta-hydroxylase)
- CTBP2 (C-terminal binding protein 2)
- SERPINE2 (serpin family E member 2)
- NPAS2 (neuronal PAS domain protein 2)
- CRIM1 (cysteine rich transmembrane BMP regulator 1)
- LAMC1 (laminin subunit gamma 1)
- PDE3A (phosphodiesterase 3A)
- LIMS1 (LIM zinc finger domain containing 1)
- TENM3 (teneurin transmembrane protein 3)
- USP53 (ubiquitin specific peptidase 53)
- ITGA2 (integrin subunit alpha 2)
- SMURF1 (SMAD specific E3 ubiquitin protein ligase 1)
- HMGA2 (high mobility group AT-hook 2)
- ZEB1 (zinc finger E-box binding homeobox 1)
- VCL (vinculin)
- CD55 (CD55 molecule (Cromer blood group))
- LAMC2 (laminin subunit gamma 2)
- RAPGEF2 (Rap guanine nucleotide exchange factor 2)
- SEPTIN9 (septin 9)
- DSCAM (DS cell adhesion molecule)
- IMMP2L (inner mitochondrial membrane peptidase subunit 2)
- BBX (BBX high mobility group box domain containing)
- CDH13 (cadherin 13)
- FER (FER tyrosine kinase)
- CTSB (cathepsin B)
- NFE2L2 (NFE2 like bZIP transcription factor 2)
- DOCK5 (dedicator of cytokinesis 5)
- ARID1B (AT-rich interaction domain 1B)
- AK1 (adenylate kinase 1)
- GPRC5A (G protein-coupled receptor class C group 5 member A)
- ANKRD28 (ankyrin repeat domain 28)
- CAPN2 (calpain 2)
- CTNND1 (catenin delta 1)
- FAT1 (FAT atypical cadherin 1)
- ATF4 (activating transcription factor 4)
- IGFBP3 (insulin like growth factor binding protein 3)
- MYH9 (myosin heavy chain 9)
- RBM6 (RNA binding motif protein 6)
- ZBTB20 (zinc finger and BTB domain containing 20)
- NT5E (5'-nucleotidase ecto)
- ACIN1 (apoptotic chromatin condensation inducer 1)
- EPS8 (EGFR pathway substrate 8, signaling adaptor)
- CUL3 (cullin 3)
- FRMD5 (FERM domain containing 5)
- OXR1 (oxidation resistance 1)
- PRRC2B (proline rich coiled-coil 2B)
- CSNK2A2 (casein kinase 2 alpha 2)
- LMO7 (LIM domain 7)
- CDH11 (cadherin 11)
- NCOA3 (nuclear receptor coactivator 3)
- HNRNPA2B1 (heterogeneous nuclear ribonucleoprotein A2/B1)
- LRPPRC (leucine rich pentatricopeptide repeat containing)
- THSD4 (thrombospondin type 1 domain containing 4)
- NOS1AP (nitric oxide synthase 1 adaptor protein)
- TRIO (trio Rho guanine nucleotide exchange factor)
- BABAM2 (BRISC and BRCA1 A complex member 2)
- LCOR (ligand dependent nuclear receptor corepressor)
- CNKSR3 (CNKSR family member 3)
- EIF4G3 (eukaryotic translation initiation factor 4 gamma 3)
- GLIS3 (GLIS family zinc finger 3)
- PRELID2 (PRELI domain containing 2)
- FRMD4A (FERM domain containing 4A)
- SDCCAG8 (SHH signaling and ciliogenesis regulator SDCCAG8)
- JAK1 (Janus kinase 1)
- MYO9B (myosin IXB)
- RNF130 (ring finger protein 130)
- CDK13 (cyclin dependent kinase 13)

Decreased expression (100):
- GRB10 (growth factor receptor bound protein 10)
- NDRG1 (N-myc downstream regulated 1)
- IFIT2 (interferon induced protein with tetratricopeptide repeats 2)
- IFIT3 (interferon induced protein with tetratricopeptide repeats 3)
- ATOSA (atos homolog A)
- MXD1 (MAX dimerization protein 1)
- HSP90B1 (heat shock protein 90 beta family member 1)
- DDX60 (DExD/H-box helicase 60)
- ERO1A (endoplasmic reticulum oxidoreductase 1 alpha)
- ELL2 (elongation factor for RNA polymerase II 2)
- FTH1 (ferritin heavy chain 1)
- P4HA1 (prolyl 4-hydroxylase subunit alpha 1)
- PDE4D (phosphodiesterase 4D)
- IGF2 (insulin like growth factor 2)
- FTL (ferritin light chain)
- MGAT5 (alpha-1,6-mannosylglycoprotein 6-beta-N-acetylglucosaminyltransferase)
- SPAG9 (sperm associated antigen 9)
- GLCCI1 (glucocorticoid induced 1)
- RIGI (RNA sensor RIG-I)
- RNF149 (ring finger protein 149)
- MAP3K20 (mitogen-activated protein kinase kinase kinase 20)
- CYP1B1 (cytochrome P450 family 1 subfamily B member 1)
- MAST4 (microtubule associated serine/threonine kinase family member 4)
- WSB1 (WD repeat and SOCS box containing 1)
- PLAUR (plasminogen activator, urokinase receptor)
- GAPDH (glyceraldehyde-3-phosphate dehydrogenase)
- MAP3K2 (mitogen-activated protein kinase kinase kinase 2)
- EGR1 (early growth response 1)
- FMN1 (formin 1)
- NEMF (nuclear export mediator factor)
- TMOD3 (tropomodulin 3)
- LSAMP (limbic system associated membrane protein)
- MCTP2 (multiple C2 and transmembrane domain containing 2)
- ROBO2 (roundabout guidance receptor 2)
- ITGB1 (integrin subunit beta 1)
- NUFIP2 (nuclear FMR1 interacting protein 2)
- ZMYND8 (zinc finger MYND-type containing 8)
- PTEN (phosphatase and tensin homolog)
- ZC3HAV1 (zinc finger CCCH-type containing, antiviral 1)
- ISG20 (interferon stimulated exonuclease gene 20)
- POTEF (POTE ankyrin domain family member F)
- GLS2 (glutaminase 2)
- SACK1A (scaffolding CK1 anchoring protein A)
- ATP2A2 (ATPase sarcoplasmic/endoplasmic reticulum Ca2+ transporting 2)
- RPL35A (ribosomal protein L35a)
- MINDY2 (MINDY lysine 48 deubiquitinase 2)
- MDM2 (MDM2 proto-oncogene)
- PPP1R12A (protein phosphatase 1 regulatory subunit 12A)
- MYO1E (myosin IE)
- TENT5A (terminal nucleotidyltransferase 5A)
- C6orf132 (chromosome 6 open reading frame 132)
- NAP1L4 (nucleosome assembly protein 1 like 4)
- USP3 (ubiquitin specific peptidase 3)
- PPP2R2A (protein phosphatase 2 regulatory subunit Balpha)
- PMAIP1 (phorbol-12-myristate-13-acetate-induced protein 1)
- TLK1 (tousled like kinase 1)
- NPTN (neuroplastin)
- MBD5 (methyl-CpG binding domain protein 5)
- NKD1 (NKD inhibitor of Wnt signaling pathway 1)
- RSAD2 (radical S-adenosyl methionine domain containing 2)
- UBE2H (ubiquitin conjugating enzyme E2 H)
- HNRNPC (heterogeneous nuclear ribonucleoprotein C)
- PTPN14 (protein tyrosine phosphatase non-receptor type 14)
- PABPC1 (poly(A) binding protein cytoplasmic 1)
- DOCK4 (dedicator of cytokinesis 4)
- RBPJ (recombination signal binding protein for immunoglobulin kappa J region)
- TNFRSF10B (TNF receptor superfamily member 10b)
- ZFAND3 (zinc finger AN1-type containing 3)
- ZNF638 (zinc finger protein 638)
- NAP1L1 (nucleosome assembly protein 1 like 1)
- HS2ST1 (heparan sulfate 2-O-sulfotransferase 1)
- MAML2 (mastermind like transcriptional coactivator 2)
- HLA-B (major histocompatibility complex, class I, B)
- IL6ST (interleukin 6 cytokine family signal transducer)
- REPS1 (RALBP1 associated Eps domain containing 1)
- TUT4 (terminal uridylyl transferase 4)
- GCC2 (GRIP and coiled-coil domain containing 2)
- ASAP1 (ArfGAP with SH3 domain, ankyrin repeat and PH domain 1)
- KYNU (kynureninase)
- POLR2A (RNA polymerase II subunit A)
- PICALM (phosphatidylinositol binding clathrin assembly protein)
- KHDC4 (KH domain containing 4, pre-mRNA splicing factor)
- CDK6 (cyclin dependent kinase 6)
- KPNB1 (karyopherin subunit beta 1)
- NIPBL (NIPBL cohesin loading factor)
- SDC4 (syndecan 4)
- ETS2 (ETS proto-oncogene 2, transcription factor)
- CSNK1A1 (casein kinase 1 alpha 1)
- NAMPT (nicotinamide phosphoribosyltransferase)
- HELZ (helicase with zinc finger)
- CD2AP (CD2 associated protein)
- ABCG1 (ATP binding cassette subfamily G member 1)
- PDIA3 (protein disulfide isomerase family A member 3)
- COPB2 (coat protein complex I subunit beta 2)
- B2M (beta-2-microglobulin)
- RPL23 (ribosomal protein L23)
- NFKBIZ (NFKB inhibitor zeta)
- CPEB4 (cytoplasmic polyadenylation element binding protein 4)
- TRPM7 (transient receptor potential cation channel subfamily M member 7)
- MXI1 (MAX interactor 1, dimerization protein)

Gene list: Olanzapine_NCI-H2122
Olanzapine perturbation in NCI-H2122 cell line (Tahoe Therapeutics)
